CPC009 HCC515 6H-BRD-K92981876-10.0
Homo sapiens, Enrichr library LINCS L1000 Chem Pert

Set type: genes differentially expressed after treatment with a drug or compound
Resource: https://clue.io/

Up-regulated or higher (39):
ARHGAP28 ADRA1A NRG1 CBFA2T2 NBR1 NR0B1 MAOA CDK10 IGHM FTSJ1 BATF PTPRJ LMO4 NCR3 NR0B2 ING1 SPINK2 COL4A3 GRM4 CHRDL1 DLGAP4 GAPDH MPP3 KCNK5 ACLY
KLHL21 ACOT9 NOTCH1 MTMR7 INF2 MEIS3P1 C6orf62 MAP2K2 NAXD BIRC3 DSG2 MARS1 MELK CA12

Down-regulated or lower (36):
- AGL (amylo-alpha-1,6-glucosidase and 4-alpha-glucanotransferase)
- AMDHD2 (amidohydrolase domain containing 2)
- ASMTL (acetylserotonin O-methyltransferase like)
- ATP9A (ATPase phospholipid transporting 9A)
- ATXN2L (ataxin 2 like)
- AURKA (aurora kinase A)
- BEND5 (BEN domain containing 5)
- CAPNS1 (calpain small subunit 1)
- CAPRIN1 (cell cycle associated protein 1)
- CCDC15 (coiled-coil domain containing 15)
- CCL19 (C-C motif chemokine ligand 19)
- CDC40 (cell division cycle 40)
- CDV3 (CDV3 homolog)
- CHD8 (chromodomain helicase DNA binding protein 8)
- CYP2A7 (cytochrome P450 family 2 subfamily A member 7)
- DOCK5 (dedicator of cytokinesis 5)
- EIF2B3 (eukaryotic translation initiation factor 2B subunit gamma)
- EPHA3 (EPH receptor A3)
- EPS8 (EGFR pathway substrate 8, signaling adaptor)
- FAM149B1 (family with sequence similarity 149 member B1)
- FKBP4 (FKBP prolyl isomerase 4)
- G6PC2 (glucose-6-phosphatase catalytic subunit 2)
- HNF4A (hepatocyte nuclear factor 4 alpha)
- HNRNPH2 (heterogeneous nuclear ribonucleoprotein H2)
- ITGB3 (integrin subunit beta 3)
- LDLRAP1 (low density lipoprotein receptor adaptor protein 1)
- MARCKS (myristoylated alanine rich protein kinase C substrate)
- MTCL1 (microtubule crosslinking factor 1)
- NPBWR2 (neuropeptides B and W receptor 2)
- NR2F6 (nuclear receptor subfamily 2 group F member 6)
- NUDT7 (nudix hydrolase 7)
- PMP22 (peripheral myelin protein 22)
- PMPCA (peptidase, mitochondrial processing subunit alpha)
- RARB (retinoic acid receptor beta)
- SH3BP5 (SH3 domain binding protein 5)
- ST3GAL6 (ST3 beta-galactoside alpha-2,3-sialyltransferase 6)
